Gene set: Rimonabant (Hydrochloride)_SW48
Species: Homo sapiens
Database: Harmonizome dataset Tahoe Therapeutics Tahoe 100M Perturbation Atlas
Description: Rimonabant (Hydrochloride) perturbation in SW48 cell line (Tahoe Therapeutics)
Set type: drug perturbation
Association: gene-drug perturbation associations by differential expression of gene following drug perturbation
Measurement: gene expression by RNA-seq

Increased expression (100):
- P4HA1 (prolyl 4-hydroxylase subunit alpha 1)
- WAC (WW domain containing adaptor with coiled-coil)
- HSP90AB1 (heat shock protein 90 alpha family class B member 1)
- NPM1 (nucleophosmin 1)
- RPL3 (ribosomal protein L3)
- HNRNPH1 (heterogeneous nuclear ribonucleoprotein H1)
- RPS3 (ribosomal protein S3)
- DSCAM (DS cell adhesion molecule)
- OGA (O-GlcNAcase)
- MARK3 (microtubule affinity regulating kinase 3)
- SEMA3B (semaphorin 3B)
- PTMA (prothymosin alpha)
- KMT2C (lysine methyltransferase 2C)
- HSPA8 (heat shock protein family A (Hsp70) member 8)
- EEF1A1 (eukaryotic translation elongation factor 1 alpha 1)
- LUC7L3 (LUC7 like 3 pre-mRNA splicing factor)
- LAMB3 (laminin subunit beta 3)
- DNAJC5 (DnaJ heat shock protein family (Hsp40) member C5)
- SET (SET nuclear proto-oncogene)
- KDM6A (lysine demethylase 6A)
- MYO5B (myosin VB)
- PRRC2C (proline rich coiled-coil 2C)
- ECPAS (Ecm29 proteasome adaptor and scaffold)
- EREG (epiregulin)
- ANKRD11 (ankyrin repeat domain 11)
- NCKAP1 (NCK associated protein 1)
- OGT (O-linked N-acetylglucosamine (GlcNAc) transferase)
- VEGFA (vascular endothelial growth factor A)
- PPFIBP1 (PPFIB scaffold protein 1)
- PUM1 (pumilio RNA binding family member 1)
- TOP2B (DNA topoisomerase II beta)
- EIF4B (eukaryotic translation initiation factor 4B)
- SFPQ (splicing factor proline and glutamine rich)
- MGAT5 (alpha-1,6-mannosylglycoprotein 6-beta-N-acetylglucosaminyltransferase)
- TPR (translocated promoter region, nuclear basket protein)
- RBM26 (RNA binding motif protein 26)
- RPL4 (ribosomal protein L4)
- HIVEP2 (HIVEP zinc finger 2)
- UBE3C (ubiquitin protein ligase E3C)
- PDIA6 (protein disulfide isomerase family A member 6)
- POLR2B (RNA polymerase II subunit B)
- SRRM1 (serine and arginine repetitive matrix 1)
- ANXA1 (annexin A1)
- SRRM2 (serine/arginine repetitive matrix 2)
- HNRNPDL (heterogeneous nuclear ribonucleoprotein D like)
- FLOT1 (flotillin 1)
- ADAM9 (ADAM metallopeptidase domain 9)
- NUP58 (nucleoporin 58)
- HNRNPR (heterogeneous nuclear ribonucleoprotein R)
- YTHDC1 (YTH N6-methyladenosine RNA binding protein C1)
- DSPP (dentin sialophosphoprotein)
- FMNL2 (formin like 2)
- RPS27A (ribosomal protein S27a)
- ASCC3 (activating signal cointegrator 1 complex subunit 3)
- UBA6 (ubiquitin like modifier activating enzyme 6)
- SRSF11 (serine and arginine rich splicing factor 11)
- FXR1 (FMR1 autosomal homolog 1)
- ANKRD10 (ankyrin repeat domain 10)
- ARID4B (AT-rich interaction domain 4B)
- FAR1 (fatty acyl-CoA reductase 1)
- HSPA9 (heat shock protein family A (Hsp70) member 9)
- PSAT1 (phosphoserine aminotransferase 1)
- BTAF1 (B-TFIID TATA-box binding protein associated factor 1)
- RPS17 (ribosomal protein S17)
- RLF (RLF zinc finger)
- ESRP1 (epithelial splicing regulatory protein 1)
- PNN (pinin, desmosome associated protein)
- AHNAK (AHNAK nucleoprotein)
- KDM3A (lysine demethylase 3A)
- LUC7L2 (LUC7 like 2, pre-mRNA splicing factor)
- RAB6A (RAB6A, member RAS oncogene family)
- TIAL1 (TIA1 cytotoxic granule associated RNA binding protein like 1)
- MYH9 (myosin heavy chain 9)
- PPP2R5E (protein phosphatase 2 regulatory subunit B'epsilon)
- RPS18 (ribosomal protein S18)
- PARD3 (par-3 family cell polarity regulator)
- PPP2R2A (protein phosphatase 2 regulatory subunit Balpha)
- PTK2 (protein tyrosine kinase 2)
- MACF1 (microtubule actin crosslinking factor 1)
- SCAF8 (SR-related CTD associated factor 8)
- HNRNPH3 (heterogeneous nuclear ribonucleoprotein H3)
- ERO1A (endoplasmic reticulum oxidoreductase 1 alpha)
- B4GALT5 (beta-1,4-galactosyltransferase 5)
- PPME1 (protein phosphatase methylesterase 1)
- RPL37A (ribosomal protein L37a)
- KLC1 (kinesin light chain 1)
- EIF3A (eukaryotic translation initiation factor 3 subunit A)
- RBM39 (RNA binding motif protein 39)
- NBAS (NBAS subunit of NRZ tethering complex)
- FOXJ3 (forkhead box J3)
- ATP2B4 (ATPase plasma membrane Ca2+ transporting 4)
- TPM3 (tropomyosin 3)
- DDIT4 (DNA damage inducible transcript 4)
- HELZ (helicase with zinc finger)
- INSIG2 (insulin induced gene 2)
- MYL6 (myosin light chain 6)
- SAMD4A (sterile alpha motif domain containing 4A)
- MARCHF6 (membrane associated ring-CH-type finger 6)
- RNF145 (ring finger protein 145)
- HNRNPA2B1 (heterogeneous nuclear ribonucleoprotein A2/B1)

Decreased expression (100):
GAPDH CD55 PHLDA1 EGR1 EGFR TMSB10 RPL35A ACTG1 IMMP2L LOC112694756 FHL2 RPLP1 ITGA2 RPLP0 RPS6 RPS24 SERPINB1 VCL FERMT1 RAD51B TXNRD1 GPHN TXNIP HMGA1 EEF2
IARS1 RPL34 LMO7 NCEH1 NT5DC3 FAT1 ASNS HILPDA LAMC2 RAB7A ARF1 TPM4 RPS21 EZR RPS28 TOP2A VTI1A FTH1 CCSER1 RPS19 ATXN1 RPL32 ITGB1 IGFBP3 SLC12A2
HMGA2 FOS LDHA GDF15 KLF6 MTAP HM13 FTL NT5E ITPKC TUBB RPS2 RPL12 EVA1C MYC CD36 HSP90AA1 EIF1 TCF12 RPS8 ITFG1 JMJD1C TNPO3 COPB2 SH3RF2
SYNE2 ATP5F1B ACTN4 HLA-A BRAF SQSTM1 KPNB1 EXOC6B S100A10 NR4A1 FHIT MAP3K20 SPATA13 SPRED2 TNFRSF10B KIAA0040 MAN1A1 SMYD3 MYO1E CENPF RPS16 HIBADH FAM3C SYAP1 PFKP
